Cilostamide
Homo sapiens, Enrichr library Proteomics Drug Atlas 2023

Set type: proteins whose abundance changes after treatment with a compound
Resource: https://www.nature.com/articles/s41587-022-01539-0

Up-regulated or higher (147):
- ATP2C2 (ATPase secretory pathway Ca2+ transporting 2)
- FDFT1 (farnesyl-diphosphate farnesyltransferase 1)
- NDUFAB1 (NADH:ubiquinone oxidoreductase subunit AB1)
- CPPED1 (calcineurin like phosphoesterase domain containing 1)
- S100A6 (S100 calcium binding protein A6)
- FITM2 (fat storage inducing transmembrane protein 2)
- SON (SON DNA and RNA binding protein)
- RAB30 (RAB30, member RAS oncogene family)
- MAP3K9 (mitogen-activated protein kinase kinase kinase 9)
- POLR2J (RNA polymerase II subunit J)
- ZNF121 (zinc finger protein 121)
- GPHRA (golgi pH regulator A)
- BPTF (bromodomain PHD finger transcription factor)
- BANF1 (barrier to autointegration nuclear assembly factor 1)
- MTG1 (mitochondrial ribosome associated GTPase 1)
- TMED5 (transmembrane p24 trafficking protein 5)
- SDCBP (syndecan binding protein)
- SNX7 (sorting nexin 7)
- ATG13 (autophagy related 13)
- TIMCC (TIM double twin CX3C motif chaperone)
- XBP1 (X-box binding protein 1)
- NDUFA13 (NADH:ubiquinone oxidoreductase subunit A13)
- ZNF22 (zinc finger protein 22)
- NECTIN1 (nectin cell adhesion molecule 1)
- CTDSP1 (CTD small phosphatase 1)
- RNF6 (ring finger protein 6)
- ABCB8 (ATP binding cassette subfamily B member 8)
- RAET1G (retinoic acid early transcript 1G)
- SHC4 (SHC adaptor protein 4)
- TNFRSF10A (TNF receptor superfamily member 10a)
- SLC7A11 (solute carrier family 7 member 11)
- MRC2 (mannose receptor C-type 2)
- DBI (diazepam binding inhibitor, acyl-CoA binding protein)
- ANGPTL4 (angiopoietin like 4)
- PAFAH1B2 (platelet activating factor acetylhydrolase 1b catalytic subunit 2)
- RPL36A (ribosomal protein L36a)
- PES1 (pescadillo ribosomal biogenesis factor 1)
- SMO (smoothened, frizzled class receptor)
- ARL6IP1 (ARL6 interacting reticulophagy regulator 1)
- VWA3B (von Willebrand factor A domain containing 3B)
- H1-2 (H1.2 linker histone, cluster member)
- F8 (coagulation factor VIII)
- GSTT2 (glutathione S-transferase theta 2 (gene/pseudogene))
- ACTBL2 (actin beta like 2)
- MAGEA12 (MAGE family member A12)
- FAM234A (family with sequence similarity 234 member A)
- SAAL1 (serum amyloid A like 1)
- ARF6 (ARF GTPase 6)
- ASF1B (anti-silencing function 1B histone chaperone)
- KLHL9 (kelch like family member 9)
- MFAP3 (microfibril associated protein 3)
- STARD13 (StAR related lipid transfer domain containing 13)
- ZNF92 (zinc finger protein 92)
- FBXL17 (F-box and leucine rich repeat protein 17)
- LGALS3 (galectin 3)
- SLC7A6 (solute carrier family 7 member 6)
- RBMX2 (RNA binding motif protein X-linked 2)
- PIGQ (phosphatidylinositol glycan anchor biosynthesis class Q)
- CSNK1G1 (casein kinase 1 gamma 1)
- PTPRD (protein tyrosine phosphatase receptor type D)
- ARF3 (ARF GTPase 3)
- MIB2 (MIB E3 ubiquitin protein ligase 2)
- SIKE1 (suppressor of IKBKE 1)
- ZFP30 (ZFP30 zinc finger protein)
- CYBA (cytochrome b-245 alpha chain)
- SELENOT (selenoprotein T)
- BACE2 (beta-secretase 2)
- TIPE1 (TNF alpha induced protein 8 like 1)
- TTYH3 (tweety family member 3)
- ARSK (arylsulfatase family member K)
- FAM241B (family with sequence similarity 241 member B)
- PDP2 (pyruvate dehydrogenase phosphatase catalytic subunit 2)
- DNAJB5 (DnaJ heat shock protein family (Hsp40) member B5)
- PITX2 (paired like homeodomain 2)
- CLN3 (CLN3 lysosomal/endosomal transmembrane protein, battenin)
- C2CD4C (C2 calcium dependent domain containing 4C)
- COPRS (coordinator of PRMT5 and differentiation stimulator)
- RPS26 (ribosomal protein S26)
- PCNX1 (pecanex 1)
- RPL37 (ribosomal protein L37)
- SERPINC1 (serpin family C member 1)
- CIPC (CLOCK interacting pacemaker)
- CALM2 (calmodulin 2)
- ADCY9 (adenylate cyclase 9)
- ERMARD (ER membrane associated RNA degradation)
- TIMP1 (TIMP metallopeptidase inhibitor 1)
- CERS2 (ceramide synthase 2)
- TNFRSF12A (TNF receptor superfamily member 12A)
- LYST (lysosomal trafficking regulator)
- RAB25 (RAB25, member RAS oncogene family)
- TOMM5 (translocase of outer mitochondrial membrane 5)
- GON7 (GON7 subunit of KEOPS complex)
- PSMC1 (proteasome 26S subunit, ATPase 1)
- CALU (calumenin)
- RARA (retinoic acid receptor alpha)
- ITM2B (integral membrane protein 2B)
- DOHH (deoxyhypusine hydroxylase)
- REV3L (REV3 like, DNA directed polymerase zeta catalytic subunit)
- AREG (amphiregulin)
- NDUFB8 (NADH:ubiquinone oxidoreductase subunit B8)
- H1-0 (H1.0 linker histone)
- SLC7A2 (solute carrier family 7 member 2)
- TMEM106B (transmembrane protein 106B)
- PAK5 (p21 (RAC1) activated kinase 5)
- TNNI3K (TNNI3 interacting kinase)
- ARF4 (ARF GTPase 4)
- SLFN5 (schlafen family member 5)
- S100A14 (S100 calcium binding protein A14)
- DMD (dystrophin)
- PFDN5 (prefoldin subunit 5)
- PRKCH (protein kinase C eta)
- AGPAT1 (1-acylglycerol-3-phosphate O-acyltransferase 1)
- MFSD6 (major facilitator superfamily domain containing 6)
- KMT2C (lysine methyltransferase 2C)
- VWDE (von Willebrand factor D and EGF domains)
- INVS (inversin)
- GAPDHS (glyceraldehyde-3-phosphate dehydrogenase, spermatogenic)
- TRIM23 (tripartite motif containing 23)
- SLC38A12 (solute carrier family 38 member 12)
- HMGCS1 (3-hydroxy-3-methylglutaryl-CoA synthase 1)
- TIMM8B (translocase of inner mitochondrial membrane 8 homolog B)
- ANKRD10 (ankyrin repeat domain 10)
- SRI (sorcin)
- SDF2 (stromal cell derived factor 2)
- ENC1 (ectodermal-neural cortex 1)
- ABLIM2 (actin binding LIM protein family member 2)
- REXO5 (RNA exonuclease 5)
- IFITM3 (interferon induced transmembrane protein 3)
- CHMP5 (charged multivesicular body protein 5)
- METTL22 (methyltransferase 22, Kin17 lysine)
- RANBP6 (RAN binding protein 6)
- PDE2A (phosphodiesterase 2A)
- MCFD2 (multiple coagulation factor deficiency 2, ER cargo receptor complex subunit)
- RRAGB (Ras related GTP binding B)
- SAR1B (secretion associated Ras related GTPase 1B)
- PDGFA (platelet derived growth factor subunit A)
- DGAT1 (diacylglycerol O-acyltransferase 1)
- FBLL1 (fibrillarin like rRNA 2'-O-methyltransferase 1)
- SLC38A9 (solute carrier family 38 member 9)
- SLC71A2 (solute carrier family 71 member 2)
- KCTD12 (potassium channel tetramerization domain containing 12)
- SLC23A2 (solute carrier family 23 member 2)
- GINM1 (glycosylated integral membrane protein 1)
- BOK (BCL2 family apoptosis regulator BOK)
- PCYOX1 (prenylcysteine oxidase 1)
- XTBD1 (XRN2 binding domain containing 1)
- RFX3 (regulatory factor X3)

Down-regulated or lower (143):
ADAT3, ADGRG6, ADPRHL1, AHI1, ANKRD2, ANKRD36C, ANKS6, ANTXR2, APOBEC3D, ARHGAP22, ARID5B, ATP13A2, ATP7B, ATXN1L, B2M, B4GALNT1, BAIAP2, BDP1, BHLHA15, BMP1, BMP4, CABLES1, CALB2, CAMK1D, CASKIN1,
CBARP, CBLC, CCNG1, CDC26, CES2, CKS1B, CNST, COMTD1, CTSC, DAP, DBNL, DERPC, DHRS3, DNAH2, DNAH6, DNAJB9, DNPH1, DUSP5, E2F1, EID2, ELF4, ERC2, EXT1, FAM110C, FAM117A,
FAM171A1, FARP1, FBRSL1, FKBP1A, FMNL1, FRK, FUT1, GGACT, GPD1, GPRC5B, HOXB4, HSD11B2, KCTD17, KRAS, LMO4, LRIG2, LRRK2, LTBP3, LUC7L2, LYSMD2, MAN2A2, MAPKBP1, MBP, MED10, MMADHC,
MON1A, MSRB2, MYH13, MYNN, MYO15B, MYO18B, MYO9A, MYOM2, MYORG, NAV2, NCKAP1L, PALB2, PARPBP, PCGF5, PDLIM1, PLCL2, PMS2, PPP1R2, PSIP1, PYGO2, RAB20, RELCH, RETREG1, RMDN2, SAMTOR,
SAXO6, SELENOW, SIX5, SLC25A28, SLC31A1, SLC4A3, SNRNP35, SOCS2, SON, SRSF9, STMN1, STYK1, SUGCT, TAF6L, TEPSIN, TFAP4, TGFB1I1, TM2D3, TM7SF3, TMEM129, TMEM248, TMT1A, TNFRSF21, TOB1, TRIM41,
TTLL4, UBE2B, USP48, VASN, VAV1, VGLL4, WDR91, YPEL5, ZDBF2, ZNF169, ZNF267, ZNF436, ZNF485, ZNF532, ZNF711, ZNF839, ZSCAN26, ZYX
